Gene set: CPC017 A549 6H-syrosingopine-10.0
Species: Homo sapiens
Database: Enrichr library LINCS L1000 Chem Pert
Set type: genes differentially expressed after treatment with a drug or compound
Resource: https://clue.io/

Up-regulated or higher (112):
- AP1S1 (adaptor related protein complex 1 subunit sigma 1)
- CROCCP3 (CROCC pseudogene 3)
- IL13RA1 (interleukin 13 receptor subunit alpha 1)
- CDC14B (cell division cycle 14B)
- CLEC7A (C-type lectin domain containing 7A)
- LOX (lysyl oxidase)
- CFAP68 (cilia and flagella associated protein 68)
- MT1G (metallothionein 1G)
- REEP4 (receptor accessory protein 4)
- COPS8 (COP9 signalosome subunit 8)
- IGHM (immunoglobulin heavy constant mu)
- ATXN10 (ataxin 10)
- ZNF79 (zinc finger protein 79)
- DICER1 (dicer 1, ribonuclease III)
- CCL17 (C-C motif chemokine ligand 17)
- CYP1A2 (cytochrome P450 family 1 subfamily A member 2)
- ZSWIM1 (zinc finger SWIM-type containing 1)
- NRXN2 (neurexin 2)
- ENPP1 (ectonucleotide pyrophosphatase/phosphodiesterase 1)
- ADRA1A (adrenoceptor alpha 1A)
- KNL1 (kinetochore scaffold 1)
- TALDO1 (transaldolase 1)
- CLIP1 (CAP-Gly domain containing linker protein 1)
- IL27RA (interleukin 27 receptor subunit alpha)
- CALY (calcyon neuron specific vesicular protein)
- ST3GAL6 (ST3 beta-galactoside alpha-2,3-sialyltransferase 6)
- ZWINT (ZW10 interacting kinetochore protein)
- NR2F6 (nuclear receptor subfamily 2 group F member 6)
- IL16 (interleukin 16)
- RREB1 (ras responsive element binding protein 1)
- PRPF40A (pre-mRNA processing factor 40A)
- BEX4 (brain expressed X-linked 4)
- P2RY2 (purinergic receptor P2Y2)
- PPP2R5D (protein phosphatase 2 regulatory subunit B'delta)
- ZNHIT2 (zinc finger HIT-type containing 2)
- DEFB1 (defensin beta 1)
- NRSN2 (neurensin 2)
- APMAP (adipocyte plasma membrane associated protein)
- ZNHIT3 (zinc finger HIT-type containing 3)
- ABCF2 (ATP binding cassette subfamily F member 2)
- ALG12 (ALG12 alpha-1,6-mannosyltransferase)
- TANC2 (tetratricopeptide repeat, ankyrin repeat and coiled-coil containing 2)
- PPIA (peptidylprolyl isomerase A)
- OAZ2 (ornithine decarboxylase antizyme 2)
- TAX1BP1 (Tax1 binding protein 1)
- HTR3A (5-hydroxytryptamine receptor 3A)
- ITGB3 (integrin subunit beta 3)
- MEIS3P1 (Meis homeobox 3 pseudogene 1)
- ARHGAP33 (Rho GTPase activating protein 33)
- CAPRIN1 (cell cycle associated protein 1)
- LGALS4 (galectin 4)
- IL22RA1 (interleukin 22 receptor subunit alpha 1)
- NPEPL1 (aminopeptidase like 1)
- PRDM5 (PR/SET domain 5)
- ART3 (ADP-ribosyltransferase 3 (inactive))
- MTMR7 (myotubularin related protein 7)
- LGR5 (leucine rich repeat containing G protein-coupled receptor 5)
- COCH (cochlin)
- COPS7B (COP9 signalosome subunit 7B)
- PWP1 (PWP1 homolog, endonuclein)
- FRMPD1 (FERM and PDZ domain containing 1)
- KIAA0509
- NOS2 (nitric oxide synthase 2)
- TMEM230 (transmembrane protein 230)
- CD3E (CD3 epsilon subunit of T-cell receptor complex)
- LPCAT4 (lysophosphatidylcholine acyltransferase 4)
- BBS10 (Bardet-Biedl syndrome 10)
- ALOX5AP (arachidonate 5-lipoxygenase activating protein)
- GAPVD1 (GTPase activating protein and VPS9 domains 1)
- ITGA7 (integrin subunit alpha 7)
- NCR3 (natural cytotoxicity triggering receptor 3)
- TCF12 (transcription factor 12)
- KLK2 (kallikrein related peptidase 2)
- MAP2K2 (mitogen-activated protein kinase kinase 2)
- HUS1 (HUS1 checkpoint clamp component)
- ZNF783 (zinc finger protein 783)
- UBR7 (ubiquitin protein ligase E3 component n-recognin 7)
- NBR1 (NBR1 autophagy cargo receptor)
- HBB (hemoglobin subunit beta)
- FZD9 (frizzled class receptor 9)
- P2RY14 (purinergic receptor P2Y14)
- ING1 (inhibitor of growth family member 1)
- PNLIPRP2 (pancreatic lipase related protein 2 (gene/pseudogene))
- DLEC1 (DLEC1 cilia and flagella associated protein)
- NPBWR2 (neuropeptides B and W receptor 2)
- HLA-DRA (major histocompatibility complex, class II, DR alpha)
- KAZN (kazrin, periplakin interacting protein)
- INF2 (inverted formin 2)
- CALCRL (calcitonin receptor like receptor)
- IDH3A (isocitrate dehydrogenase (NAD(+)) 3 catalytic subunit alpha)
- API5 (apoptosis inhibitor 5)
- NRF1 (nuclear respiratory factor 1)
- NOLC1 (nucleolar and coiled-body phosphoprotein 1)
- NRTN (neurturin)
- BRD3OS (BRD3 opposite strand)
- CD33 (CD33 molecule)
- MEAK7 (MTOR associated protein MEAK7)
- RPA1 (replication protein A1)
- RAB11FIP2 (RAB11 family interacting protein 2)
- RBCK1 (RANBP2-type and C3HC4-type zinc finger containing 1)
- PREPL (prolyl endopeptidase like)
- PLEKHH3 (pleckstrin homology, MyTH4 and FERM domain containing H3)
- MARS1 (methionyl-tRNA synthetase 1)
- ZNHIT6 (zinc finger HIT-type containing 6)
- CXCR4 (C-X-C motif chemokine receptor 4)
- PPFIBP2 (PPFIB scaffold protein 2)
- NUBP2 (NUBP iron-sulfur cluster assembly factor 2, cytosolic)
- BMP3 (bone morphogenetic protein 3)
- ATXN2 (ataxin 2)
- ULK2 (unc-51 like autophagy activating kinase 2)
- GALR2 (galanin receptor 2)
- CEP76 (centrosomal protein 76)

Down-regulated or lower (37):
- IGHM (immunoglobulin heavy constant mu)
- CD8A (CD8 subunit alpha)
- STX1A (syntaxin 1A)
- BRD4 (bromodomain containing 4)
- AHNAK (AHNAK nucleoprotein)
- H3C11 (H3 clustered histone 11)
- ABCB6 (ATP binding cassette subfamily B member 6 (LAN blood group))
- CHRNB1 (cholinergic receptor nicotinic beta 1 subunit)
- RSU1 (Ras suppressor protein 1)
- CTTN (cortactin)
- ATP2B2 (ATPase plasma membrane Ca2+ transporting 2)
- MELK (maternal embryonic leucine zipper kinase)
- CEP43 (centrosomal protein 43)
- RECK (reversion inducing cysteine rich protein with kazal motifs)
- CD84 (CD84 molecule)
- HROB (homologous recombination factor with OB-fold)
- ZNF586 (zinc finger protein 586)
- CD86 (CD86 molecule)
- EIF4B (eukaryotic translation initiation factor 4B)
- DNTTIP2 (deoxynucleotidyltransferase terminal interacting protein 2)
- CORO1A (coronin 1A)
- BCAN (brevican)
- CACNB1 (calcium voltage-gated channel auxiliary subunit beta 1)
- GCAT (glycine C-acetyltransferase)
- FBXO28 (F-box protein 28)
- ARID5B (AT-rich interaction domain 5B)
- EIF4A1 (eukaryotic translation initiation factor 4A1)
- ELAC2 (elaC ribonuclease Z 2)
- HEY1 (hes related family bHLH transcription factor with YRPW motif 1)
- HCG4B (HLA complex group 4B)
- CCL5 (C-C motif chemokine ligand 5)
- AAK1 (AP2 associated kinase 1)
- PSMB10 (proteasome 20S subunit beta 10)
- ALDH3B1 (aldehyde dehydrogenase 3 family member B1)
- BMP2K (BMP2 inducible kinase)
- ASGR2 (asialoglycoprotein receptor 2)
- RPN1 (ribophorin I)
